Organism: Mus musculus
Source: KEA3, kinase perturbations GEO library
Content: genes that change after a single kinase is perturbed (GEO study)

Genes (284):
1600012P17Rik, Cfap126, 1700023H06Rik, 1700031F05Rik, 1700047M11Rik, 1700109H08Rik, 1810058N15Rik, 2010109K09Rik, 2210409D07Rik, 4833412E19Rik, 4833423F13Rik, Ccdc202, 4930404K06Rik, 4930449E01Rik, 4930591A17Rik, 4931429L15Rik, 4933405L10Rik, 4933437G19Rik, 5430434G16Rik, 5530601H04Rik, Trmo, Yod1, 9430037G07Rik, A2m, A630023A22Rik,
AB124611, Abcb11, Adgre4, Adra2b, AF251705, Agxt, AI853502, Akap14, Akr1c14, Akr1d1, Amy2a4, Aox3, Apcs, Apol7a, Aqp8, Arl4a, Artn, Asb2, Atosb, Atp2b4, AU015263, AU022255, Azgp1, Bco2, Becn2,
Bpifb3, C1qc, C230057M02Rik, C4b, C77973, C79743, C9, Camp, Cap1, Ccr2, Cd14, Cd163, Cd300lb, Cd36, Cd5l, Cd86, Cdc25b, Cecr2, Ces1e, Ces2g, Cfap45, Chac1, Chga, Chi3l1, Chil3,
Chrne, Clec11a, Clec4e, Clec4f, Clec4n, Clk3, Clrn3, Coxfa4l2, Cpeb3, Ctse, Cxcr3, Cyp2a12, Cyp2c70, Cyp2d26, Cyp3a11, D130062J10Rik, D17Ertd165e, Gm16867, D5Ertd255e, D630036G22Rik, D630038D15Rik, D6Ertd234e, Defa4, Defb2, Depdc1b,
Diaph3, Dnajb2, Ccdc92b, E2f2, Ear12, Eif2s3x, Emb, Entpd1, Erdr1x, F13a1, F630007L15Rik, F9, Fam222a, Fam47e, Fap, Fbp1, Fdxr, Fgl1, Fnip2, Folr2, Fpr1, G0s2, Gls2, Gm1070, Gm10857,
H2al1e, Gm15527, GM19491, Gm2223, Gm4274, Gm4415, Zfp994, Gm9779, Gm9895, Grhl1, Grik5, Gripap1, Gvin1, H2bc21, H3c2, Hamp, Hao1, Hbb-bh1, Hbb-y, Heca, Hjv, Hmox1, Hp, Hpd, Hsd17b13,
Hsd3b2, Hsd3b3, Hsd3b6, Hsfy2, Icos, Ifi27l2a, Ifitm6, Ift140, Il18, Kdm5c, Kdm6a, Krt19, Krt6b, Lcn2, Leap2, Lgals3, Lgmn, Lilrb4a, LOC100038947, LOC100502835, LOC100504707, LOC552902, Ltf, Ly6c1, Ly6f,
Ly86, Lyz2, Mapk14, Marchf3, Marco, Mat1a, Mcub, Med13l, Mief2, Mir1931, Mir22hg, Mitf, Mkrn1, Mob2, Mpeg1, Mrm1, Mroh4, Mst1r, Mt1, Myl2, Myl7, Ncmap, Ngp, Nlrp6, Nmbr,
Ear1, Ca1, Ear2, Nudt11, Nyx, Olfm4, Olr1, Ovol2, Padi2, Pbdc1, Pbld1, Pde6g, Pde9a, Pdzk1ip1, Plbd1, Plppr3, Pnpo, Pou2af1, Prr15l, Rab44, Ranbp10, Rarres2, Rasl10b, Rbm45, Rdh7,
Rnasel, Rnf11, Rnf19a, Rprm, Rrad, Rragd, Runx1t1, S100a6, S100a9, Saa3, Sh3tc2, Sh3yl1, Shb, Sirt1, Slc10a1, Slc15a3, Slc1a5, Slc25a37, Slc2a1, Slc2a4, Slc6a15, Slc6a20a, Spmip10, Stac2, Stbd1,
Stfa3, Sult1a1, Sult1e1, Sult2a2, Syt14, Tacr1, Tcp11l2, Tfdp2, Tff3, Thnsl2, Tinagl1, Tjp3, Tkfc, Tktl2, Tlr1, Tlr2, Tm6sf2, Tmem184a, Tmem87a, Tnnc1, Top1, Trav12n-2, Ube2o, Uox, Usp32,
Vax1, Vnn3, Vopp1, Vpreb1a, Vsig4, Wfdc17, Xist, Xlr3b, Zfp667

Set: MAPK14 KO MOUSE GSE7342 SAMPLE 562
